Set: Ralimetinib dimesylate_SHP-77
Species: Homo sapiens
Database: Harmonizome dataset Tahoe Therapeutics Tahoe 100M Perturbation Atlas
Description: Ralimetinib dimesylate perturbation in SHP-77 cell line (Tahoe Therapeutics)
Set type: drug perturbation
Association: gene-drug perturbation associations by differential expression of gene following drug perturbation
Measurement: gene expression by RNA-seq

Increased expression (100):
HSP90AA1, CDH12, CKAP5, CENPF, TOP2A, XPO1, HSP90AB1, MIS18BP1, FCHSD2, NAP1L1, ZNF292, HNRNPA1, PCBP2, MATR3, PCM1, MTMR7, PRKD1, CAMTA1, MKI67, CEP152, ATAD2, SINHCAF, POLR2B, CADM1, SMC1A,
NUF2, HSPD1, SET, SMC4, FAF1, CLASP2, MBNL2, CDC27, RAD21, ECT2, TTK, DIAPH3, NCAM1, CCNY, SLF1, LIFR, SF3B1, EPB41, CABIN1, CHD1, BUB1B, SNRNP200, HNRNPA2B1, UVRAG, SKIC3,
FOXN3, PPP1R12A, ANK2, MLLT10, ARL15, TTBK2, PBX3, ELP2, SMAD9, NDC1, DYNC1H1, MRTFA, GPHN, MBOAT2, HDAC9, SCLT1, ZDHHC20, CDC25C, ERBB4, RNF145, DNAJC5, PHLPP1, VIM, CDK8, HACD3,
CNNM2, USP3, SEPTIN9, DYNC2H1, KCTD3, HMGN3, RUNX1T1, MGAT4C, CENPC, TXNIP, FANCI, MPP2, HNRNPR, KIF23, EIF4A2, SSBP2, GIGYF2, VIRMA, H2AZ2, OXCT1, CNBD1, ASPM, FOXJ3, DCLK1, RAB6A

Decreased expression (100):
NRG1, STC1, GPC6, IGFBP5, ADARB2, SGIP1, RIMS2, NDRG1, HSP90B1, KCNB2, MCL1, SCG2, HSPA5, GBE1, SNTG1, NALF1, GPC5, TSHZ2, ENO1, RORA, KIF26B, CHGB, DOCK5, MAP1B, SMYD3,
PTCHD4, ACTG1, GRIK1, NCKAP5, PCSK1, NAV2, IGFBP2, CALCA, CAMK1D, ST18, MCTP1, STAT1, ERRFI1, NBEA, ZBTB20, IFI6, EFNA5, CACNA1A, MYCBP2, COL22A1, TANC2, EGR1, KCNMB3, RNF213, TMSB4X,
INHBA, AP1S3, STXBP5, NELL1, ELL2, GRB10, NANOS1, KCNJ6, PARP14, DGKD, ESRRG, FAM13A, VGF, SVIL, EGLN3, CANX, GAPDH, PAEP, KCTD8, ASIC2, PITPNC1, RIT2, ZFHX3, BACE2, PITPNM2,
SIPA1L3, OAS3, H1-0, FGF14, ISG15, RIGI, CACNA1D, ZBTB7C, PEX5L, CPE, LIMCH1, NR3C1, FNDC3A, CHGA, EYA2, EIF2AK2, ZSWIM5, MYT1L, NAV1, PELI2, PRG2, EIF4G3, MX2, AUTS2, KLHL29
